# CRCGN015_MCF10A_48H:C17

Organism: Homo sapiens
Source: Harmonizome dataset Carcinogenome Chemical Perturbation Carcinogenicity Signatures
Set type: small molecule perturbation
Association: gene-small molecule perturbation associations by differential expression of gene following small molecule perturbation
Measurement: gene expression by L1000 assay

1-nitronaphthalene 33.66 um perturbation at 48 h in MCF10A (Carcinogenome)

Increased expression (5):
- PACSIN3 (protein kinase C and casein kinase substrate in neurons 3)
- HBA1 (hemoglobin subunit alpha 1)
- ABHD4 (abhydrolase domain containing 4, N-acyl phospholipase B)
- CHAC1 (ChaC glutathione specific gamma-glutamylcyclotransferase 1)
- PECR (peroxisomal trans-2-enoyl-CoA reductase)

Decreased expression (10):
- PSMD10 (proteasome 26S subunit, non-ATPase 10)
- BAG3 (BAG cochaperone 3)
- HSPA1A (heat shock protein family A (Hsp70) member 1A)
- ZDHHC6 (zDHHC palmitoyltransferase 6)
- VDAC1 (voltage dependent anion channel 1)
- ANXA3 (annexin A3)
- ALDH7A1 (aldehyde dehydrogenase 7 family member A1)
- MORF4L2 (mortality factor 4 like 2)
- ATG4A (autophagy related 4A cysteine peptidase)
- YTHDF1 (YTH N6-methyladenosine RNA binding protein F1)
